GSE226114,GSE226116 2 V 0 DOXORUBICIN MOUSE
Mus musculus, Enrichr library RummaGEO DrugPerturbations 2025

Study: GSE226114, GSE226116
Set type: genes differentially expressed after treatment with a drug or compound
Resource: https://rummageo.com/

Up-regulated or higher (540):
C8a Plppr2 Hnrnph1 Mustn1 Phc2 Marcks Hjurp Thbs2 Efr3b Dact3 Rbbp6 Fli1 Calhm2 Man2c1 Fscn1 Fes Golga7 Zc3h7a Fcrl2 Fcho2 Ripor1 Ets1 Cyb5r3 Spef1 Cxcl12
Mmp2 Eng Cacnb3 Rpl13a Mgp Npdc1 Map4k2 Clk4 Adam10 Tmem204 Fgfrl1 Eef1a1 Actb Ppfibp1 Tmsb4x Elk4 Epn2 Ctsk Fst B3gnt9 Prdx4 Sparcl1 Ncoa5 Abcb1b Tax1bp3
Ehd2 Ppp1r13b Prkd3 Upk1b Katnbl1 Kitl Erg Mta2 Lsp1 Entpd1 Cavin2 Nckap5l Tcirg1 Rps19 Rassf9 Zfp182 Dennd5b Phf23 Cdk10 Kdr Cygb Emcn Galnt15 Luc7l Ddah2
Col14a1 Myadm Rasgrp2 Fhip2a Nbl1 Gabbr1 Prkch Eogt Elk3 Chst12 Mylip Egfl7 Stxbp5 Ano9 Aplnr Csrp2 Gas6 P3h3 Sox9 Tspan13 Pkn3 Ppib Stx16 Mest Rapgef5
Cpa1 Gnb1 Timp3 Arglu1 Stx6 Becn1 Ogn Arhgap27 Mxra8 Ets2 Cd200 Tnk2 Tspan14 Unk Coro1c Sorbs3 Mmp14 Relb Jam3 Pdgfrl Loxl1 Swap70 Npr1 Adgrl1 Itm2b
Lurap1l Rsu1 Rpl36a Rnf152 Col6a1 Kctd12 Rps6kb2 Foxc2 Pcdh12 Sod3 Zdhhc20 Tbx3 Phldb2 Mxra7 Ctsa Lztr1 Sh3rf1 Ptgs1 Ctnnb1 Igfbp7 Zfp36l1 Fbxw9 Cx3cl1 Nid1 Jag2
Paxbp1 Actg1 Itpkb Pecam1 Plxnd1 Thsd1 Itgbl1 Srsf7 Smim15 Pld3 Zbtb46 Meox2 Cnot12 Aqp1 Lama4 Col8a1 Robo4 Fam171b Pcdhgc4 Jcad Plxdc2 Rab40c Gnb2 Hmg20b Ifngr1
Unc119b Crip1 Pigs Hhex Id3 Farp1 Ptgis Sgce Nfkbia Ephb6 Sh3bgrl3 Prr13 Marcksl1 Adamtsl2 Kctd15 Ccnl2 Wwp2 Lime1 Fabp4 Fstl1 Gimap4 Ltbp4 Cd93 Map4k3 Arhgap29
Flna Vps16 Ptprb Serpinh1 Sh3pxd2a Bgn Septin4 Mylk Tmsb10 Myo6 Myo1b Mfap5 Fxyd6 Ca8 Nxf1 Col5a1 Smad5 Gpx3 Fmo2 Adamts10 Pgrmc1 Sox13 C1qtnf5 Ppp1r2 Tmem44
Sfrp1 Cavin3 Copz2 Timp2 Prpf38b Als2cl Rgs10 Kif26a Tm6sf1 Dpp7 Tmem88 Selenop Kctd17 Pi16 Bok Rarg Rbm10 Adarb1 Oaf Tmem119 Nop53 Zfp503 Plscr4 Cyyr1 Slc1a5
Pbx2 Acap2 Itgb5 Rnf144a Panx1 Drd4 Sema6a Mtch1 Fbln5 Arid5b Glis2 Grik5 Msantd2 Arap1 Myo7a Ostf1 App Eeig2 Rin2 Afdn Angptl7 Cavin1 Palm Mfap2 Ldb1
Smap1 Sgk1 Gata2 Eva1b Syne2 Gramd1a Ptms Thbs4 Tcf7l2 Polr3h Ap4m1 Arhgap31 Scarf1 Ypel3 St6galnac3 Tmem123 Sec61b Lrrc45 Cant1 Psd Emp1 Spice1 Rras Rflnb Scx
Csrp1 Tpm2 Stard4 Nav1 Rps6kl1 Numb Plcg1 Tspan15 Htr1b Heyl Tcf15 Aup1 Pdlim7 Jag1 Pou6f1 Rbp1 Sin3b Nck2 Atp2b4 Vsig2 Stap2 Thbd Flnb Col7a1 Pkd2
Afap1 Lgals4 Epha3 Nfkbiz Tagln2 Acvrl1 Pxn Hip1r Selenow Ehmt2 Myct1 Itga6 Cebpg St8sia4 Brd9 Slc39a10 Tyro3 Tmem59 Sh3tc2 Cabp1 Slc18a1 Sf3b1 Abcc5 Tnfrsf10b Gipc3
Cib1 Fndc1 H3-3B Smarcd2 Mcc Ccdc88c S100a10 Mfng Dclk1 Tcf3 Pdgfrb Tshz3 Kctd10 Wsb1 Timp4 C2cd2 Mn1 Col16a1 Mapk11 Nckap1 Fbln1 Tek Smagp Apoe Nrep
Tnfaip1 Zfp692 Atp8b2 Rbm5 Carhsp1 Slc29a1 S100a16 Fnbp1l Prpf39 Prrg3 Serpine2 Dkk3 Arhgap18 Ddx5 Klf3 Sox17 Gimap8 Leprot Ints6l 2900026A02Rik Il1r1 Ppic Adam15 Dvl1 Tspan6
Dll1 Pmepa1 Arap3 Tmem181a Twist1 Tm4sf1 Crtap Arpc4 Ebf4 Pdgfb Esam Olfml2b Myl9 Igfbp4 Fam193b Shroom4 Ahr Uimc1 Arpc5 Adgrl4 Vim Cd109 Tie1 Tagln Sox18
Gng11 Cav2 Pcolce Pde9a Sri Gpihbp1 Picalm Col6a2 Prr14 Nherf2 Ccm2l Arhgef25 Pea15a Slc43a3 Spns2 Lpcat1 Gask1b Bmf Cables2 Trim24 Podxl Pcdh17 Bmp1 Cdh11 Cdh5
Acta2 Ptk2 Ece1 Myl6 Irf3 B2m Tasor Pear1 Plvap Dpysl2 Dynll1 Phlda3 Phf1 Megf6 FTL Otud5 Mdm4 Nrp2 Rps15 Plac9 Necap2 Commd4 Rpl26 Plcb4 Selenom
Hlx Rps8 She Ltbp3 Id1 Kif26b Hsd3b7 Cd34 Meox1 Fads2 Egfr Col4a1 Nr2f2 Klf4 Cpxm2 Rps20 Spock2 Trem2 Nedd9 Igf1 Cbfa2t3 Rbm39 Lox Pan3 Sox7
Pltp Slc1a4 Clip3 Dok4 Boc Rcn3 Cercam Arhgef2 Pxdn Trmt2a Cald1 Fgfr3 Crlf1 Icam1 Tcn2 Bcl6b Gpx1 Ppm1m Plod2 Ptprs Mgat2 Calcrl Rps11 Ptma Fmnl3
Phf20l1 Rhoj Tk2 Traf4 Anks3 Dpt Rgs3 Igfbp6 Ccnl1 Islr Pip5k1c Trpt1 Chek2 Mcf2l Lratd2

Down-regulated or lower (920):
Prpf19, Hadhb, Entpd5, Pum3, Scn5a, Wdtc1, Homer1, Capza2, Plin5, Stom, Nebl, Uqcc1, Pja2, Pde1c, Fgd4, Prpf8, Dbi, Dennd4b, Zfp106, Smyd1, Dgat2, Phb1, Slc25a11, Smim5, Dtna,
Slc25a22, Kmt5a, Nudt22, Golga2, Mmachc, Kif21a, Insig2, Mtr, Rcan1, Hspb2, Hibch, Nars1, Trmt5, Pfkp, Hand2, Rhobtb1, Mx1, Nexn, Ptp4a3, Dhrs11, Sbk1, Samm50, Mkln1, Dars1, Adk,
Usp13, Mrps30, Ctnna1, Cycs, Msi2, Lyrm7, Rilp, Opa1, Trabd2b, Bag3, Atp5mk, Vps13c, Chac2, Sorbs2, Map4, Lonp2, Clip2, Uck2, Uqcrfs1, Fam234a, Nedd4l, Esd, Hrc, Mtor, Cox10,
Ubr4, Uba1, Pdlim5, Plekhm2, Pnpla8, Ndufa11, Dusp18, Rcan2, Foxo3, Ryr2, Idh2, Svil, Nnt, Atf1, Pik3r1, Fam13a, Klhdc8a, Coq6, Pdhb, Ak4, F13a1, Kremen1, Coxfa4, Idh3b, Tgfbrap1,
Psmb7, Vwa7, Narf, Atic, Smpx, Pdpk1, Tomm40, Mlf1, Cpt1b, Eif4e, Mmut, Thap12, Ndufv2, Cops3, Mtus1, Eci1, Vdac1, Susd1, Atp5mc1, Coq5, Ndufs5, Atp5f1d, Ppm1k, Ndufa13, Sdhb,
Itga5, Polr2b, Uqcrh, Got2, Nf2, Fbxo40, Slk, Rorc, Oxnad1, Slc35e1, Clic4, Bzw2, Timm17a, Ppp1r3a, Ampd3, Akt2, Eprs1, Kcng2, Pcca, Gata4, Cyc1, Amfr, Tef, Gfpt1, Hspd1,
Bcat2, Bysl, Tns1, Tgm2, Nt5e, Cul2, Vcp, Eea1, Arfgap2, Nqo1, Bmpr1a, Xirp1, Mical3, Usp28, Hadh, Hspb8, Tatdn2, Cdc34, Acat1, Alpk3, Sod2, Dennd5a, Cast, Styxl2, Abcc9,
Lpin1, Micall1, Chpt1, Mgst3, Ubr5, Azin1, Nudt7, Rbm20, Ifngr2, Ech1, Dhrs7c, Gspt1, pc, Paip2b, Armc2, Me3, Popdc1, Nppb, Myo18b, Slain2, Hopx, Ak1, Acadm, Cog7, Wsb2,
Csf3r, Gatd3a, Tcp1, Cisd1, Armh3, Rrad, Plaa, Fxr1, Msn, Map2k3, Hspb3, Nabp1, Ip6k3, EIF2S3, Tars3, Actr3b, Myl3, Higd1a, Ndufab1, Usp47, Lrrc10, Midn, Pygb, Fam98a, Dis3,
Fxyd1, Tuba1b, Art1, Tufm, Tmem63b, Ddx19b, Fig4, Hspbp1, Slc12a7, Dap3, Zmpste24, Tom1l2, Cap2, Ptges3l, Sucla2, Map1lc3a, Got1, Mrpl30, Txlnb, Selenot, Ecpas, Chrm2, Hspa8, Agl, Ptcd3,
Myh7b, Pgap2, Slc8a1, Gbe1, Mat2a, Jpt1, Lnpep, Snd1, Mfn2, Fhl2, Cdh2, Clpb, Lama2, Yipf7, Akap6, Txn2, Itgb2, Grsf1, Ubxn2a, Etfa, Bckdk, Rap1gap2, Cltc, Ktn1, Glul,
Slc25a5, Khsrp, Tacc2, Ndufs2, Hectd1, Pmpca, Ivd, Gck, Wipf3, Cse1l, Comt, Eno3, Prdx3, Chn1, Trim72, Tgfbi, Dnajc15, Etfdh, Mbnl2, Dsc2, Fam185a, Setd7, Ap1b1, Timm10, Vdac2,
Eif2ak1, Ldb3, Def8, Mrpl3, Snta1, Slc25a13, Tln2, Hspa4l, Hsd17b10, Hspa9, Nav2, Antxr2, Tax1bp1, Bod1, Metap2, Atp5pb, Prox1, Decr1, Serbp1, Ipo7, Osgepl1, Vldlr, Brd7, Tmem182, Strn3,
Ipo5, Tead1, Gpcpd1, Hdlbp, Mrpl37, Mcm2, Mfn1, Thrb, Csrp3, Slc25a20, Dok7, Ppip5k2, Fam20b, Tex2, Hmox2, Iars2, Ppme1, Eml2, Glg1, Wnk1, Ppp1r14c, Psmd1, Aldh4a1, Ehbp1l1, Pptc7,
Pdk1, Ddx1, L2hgdh, Lrrc14b, Acad11, Tmem161a, Ipo13, Mrm3, Hk2, Hipk3, Itga7, Pigq, Eif5a, Tmem38a, Ywhag, Plin4, Tpi1, Ndufs7, Eif3l, Ide, Mybpc3, Pgk1, Fuca2, Slc16a10, Angpt1,
Mapkapk2, Ndufv1, Pfkm, Vwa8, Ndufb11, Sdhd, Myoz2, Cpt2, Dsg2, Txnrd1, Akap1, Cpeb4, Plaat3, Lclat1, Ppargc1a, Phtf2, Pigp, Ldha, Nceh1, Acadl, Abcb8, Flot1, Frmd5, Mpi, Cfl2,
Tmem70, Inpp5a, Retsat, Cox7b, Prkar1a, Csnk2a1, Crybg3, Klhl34, Fsd2, Chp1, Adprhl1, Emc7, Cdk16, Paqr9, Echs1, Parp1, Mrps28, Mrps35, Hibadh, Prkaa2, Dlat, Gid4, Rhobtb2, Osbpl1a, Pygm, Itprip,
Rb1cc1, Strip2, Gys1, Lpl, Letm1, Cox4i1, Npepps, Golga4, Rora, Ank1, Rbm3, Asph, Lynx1, Cox7a2, Pak6, Rxrg, Aldh1b1, Egln1, Coa5, Fyco1, Fbxo32, Mmab, Spag7, Sord, Cox6a2,
Slc35f5, Myom1, Ccr1, Ppat, Entrep1, Tmem245, Psmd12, Tnrc6b, Tnni3k, Dld, Cs, Afg3l2, Lias, Kcnj2, Slc35f6, Egln3, Cox11, Ehd4, Ywhae, Nt5c3, Kcnq1, Tecrl, E2f6, Usp34, Gramd2b,
Nipsnap2, Ptpn11, Sar1b, Map7, Ghitm, Suclg2, Popdc2, Prelid3b, Tsc22d4, Pkm, Ecsit, Klhl21, Alpk2, Gpat4, Eif4g1, Zyg11b, Stk39, Mrpl42, Nudt19, Nol6, Dst, Tubb6, Sh3rf2, Slc25a34, Sema3b,
Spg7, Ppp2r3a, Acads, Mrs2, Acox1, Ubr3, Ddo, Dcaf11, Clasp1, Trip12, Csde1, Tnks, Pafah1b1, Chchd4, Sdha, Cct7, Mapre2, Sptb, Synpo2l, Atp5f1b, Xirp2, Bltp2, Gfm2, Slc6a8, Sgcb,
Dynll2, Ndufb2, Dnaja3, Hmgb3, Mdh2, Gucd1, Drc8, Psmd2, Vps13d, Myzap, Jmy, Clic5, Ank2, Emilin2, Hacd1, Sgcg, Kcnj5, Apoo, Tbc1d16, Mix23, Cnot1, Perp, Mrpl51, Bhlhe41, Sh3bgr,
Ankrd40, Cdc37l1, Des, Ppp1r12b, Acaa2, Vcl, Ehbp1, Mrpl12, Polr1a, Snrpn, Bckdhb, Ndrg4, Scp2, Mcur1, Mypn, Prep, Cd99l2, Ube3b, Nufip2, Pkig, Pakap, Bckdha, Stk40, Ripor2, Lmod2,
Klhl23, Caprin1, Atp5po, Marchf6, Flnc, Mrps23, Usp2, Mrpl15, Cox15, Mims1, Naa15, Rragd, H6pd, Dlst, Clip4, Uqcrc1, Psmd6, Uqcrc2, Mlip, Sypl2, Fmc1, Tcp11l2, Ppm1a, Pex11a, Ube3c,
Atp6v1c1, Ndufa5, Fhip1a, Map3k20, Kif1c, Irx3, fh, Raf1, Mylk3, Gnpat, Jph2, Coq8a, Psmd11, Znrf3, Nr1d2, Uqcrb, Ndufb6, Pfkl, Tob1, Ddc, Heatr5b, Apobec2, Atp1b1, Nap1l4, Cidea,
Dcaf8, Gfm1, Dmpk, Atp1a1, Tnni3, Kcnd2, Rab3ip, Rprd1a, Lbh, Agpat3, Hmga1, Hmox1, Lmo7, Macrod1, Emc2, Sorbs1, Msrb3, Tnnc1, SERHL2, Trim54, Eif3a, Pink1, Slc25a12, Eif1ax, Pmpcb,
Actn2, Hif1an, Dnajb4, Myo18a, Dag1, Ppif, Stip1, Hspa4, Poldip2, Atp5f1c, Ivns1abp, Tarm1, Iftap, Wipi1, Asb11, Slc16a1, Acyp2, Klhl31, Kif5b, Ndufb5, Taco1, Crat, Slc20a2, Kcnj11, Twf2,
Tom1, Ipo4, Lrpprc, Myl2, Aifm1, Ier3, Mrps9, Tpr, Cacnb2, Bcl2l13, Spp1, Dhrs1, Habp4, Eci2, Gpr146, Usp5, Gyg1, Acacb, Pex19, Fem1a, Phyh, Ndufs3, Znrd2, Stat3, Mrps18c,
Pdha1, Cry2, Ldhb, Nkx2-5, Cox17, Pcdh7, Osbp, Smpd1, Cox7c, Atp5pf, Tmem65, Casq2, Hipk2, Pkia, Gmpr, Nol8, D5Ertd579e, Cacna2d1, Lonp1, Map2k4, Micos13, Slc2a1, Cyfip2, Klhdc10, Fyttd1,
Dnaja4, Trp53inp2, C1qbp, Nsun4, Gpsm1, Ndufa12, Psma6, Clpx, Parm1, Mpc2, Bnip3, Fhod3, Pcgf5, Mov10l1, Afg1l, Pdk2, Prkaca, Atf6, Abcf2, Ckm, Tmx2, Pkp2, Coq9, Spta1, Ciao2b,
Msra, Otud6b, Arel1, Ddr1, Cdk7, Fndc5, Sgca, Fgf1, Cct8, Mical2, Psmd13, Stard7, Isca1, Esrra, Etf1, Idh3g, Oxct1, Cul5, Pabpc4, Nfs1, Pgm1, Rbm24, Myocd, Tango2, Cish,
Kdg4, Itgb1bp2, Ndufa9, Myadml2, Gpam, Hck, Sspn, Pfkfb2, Slmap, Psmc3, Rbbp7, Mrps27, Perm1, Adamts4, Nudt9, Taok1, Lrrc2, Plin3, Mid1ip1, Eif4h, Hk1, Nlrp10, Cog6, Tmod1, Atp2b1,
Dock5, Magi3, Pcmt1, Scarb2, Acss1, Oxa1l, Prkar2a, Dspp, Strn, Adam9, Immt, Ndufa10, Arhgap20, Stradb, Ank3, Ndufs1, Kcnh2, Chchd2, Bola3, Psmd3, Ptgr2, Fitm1, Asb10, Hhatl, Prdx5,
Chmp4c, Ptdss1, Smyd2, Ccdc141, Wfs1, Limch1, Eif4g2, Timcc, Large1, Pdhx, Mrpl9, Pdpr, Idh3a, Ppa1, Gpr157, Adcy5, Inpp4b, Pcyt1a, Snx13, Mtln, Vegfa, Hjv, Ppp2ca, Ndufb8, Ndufs4,
Enah, Tesc, Mccc1, Trak2, Aldh6a1, Nudt3, Rrp12, Rock2, Coq3, Snap47, Kdm7a, Serpine1, Mtus2, Trim63, Trappc10, Trdn, Retreg1, Rbm38, Chchd3, Ubr2, Mrps7, Nol11, Cox5a, Gtf3c1, Mtch2,
Atp5mg, Cul3, Ubac1, Timm44, Ckmt2, Spsb4, Aco2, Cpsf2, Ndufb10, Gja1, Atp6v1d, Mmadhc, Xpr1, Acadvl, Hsdl2, Ndrg2, Mpc1, Dbt, Usp40, Slc25a3, Tomm70a, Herc3, Abcb10, Kcnip2, Cand2,
Dcun1d2, Uba3, Slc2a4, Grpel1, Mip, Aldoa, Ndufb9, Timm29, Gpc1, Slc39a14, Ca14, Hint3, Pnpla2, Epm2a, Mlycd, Hspb7, Usp15, Cacna1c, Cluh
